Organism: Homo sapiens
Source: CM4AI KOLF21J CRISPRi Gene Perturbation Atlas, Harmonizome

Up-regulated genes (156):
RPL13A, LAD1, RFX2, GRAMD1A, SLC4A10, HSPA1A, ABAT, C1QTNF4, HINFP, GFM2, INA, DOK5, SMURF2, AADAT, MUC12, BORCS7, BCL2L11, NRIP1, ATP12A, NBEAL2, ZFP30, C1orf210, CBARP, IDS, SBNO2,
SFR1, BRMS1L, PRH1, EGF, ALG9, GRID2, GPR155, LETMD1, APBA1, MICOS13, FJX1, MAGI1, STUM, SGK1, GPR139, SDF2L1, TMEM185B, ZDHHC12, SHTN1, RAB26, MPHOSPH6, NDUFA9, CFL2, NLGN3, ZSCAN10,
HNRNPA0, FTO, SH3BP1, RPS2, COX7A2L, RBMS2, ATG2B, AGBL2, UBE2S, RAB4A, CACNG4, RPS12, ACTB, MIF, SNX18, EXD2, PIGA, UBALD2, SPATS2, ZMYM2, ZNF114, GSKIP, UBALD1, SEZ6L2, ZNF581,
RPS6, RPS14, TAF5, RSPO4, GNAS, RASGRP2, DLGAP1, CARHSP1, EPHX1, MAPK3, RHOC, FLRT2, SIPA1L1, CASP6, EHD3, KLHL27, KCND3, PARD3, ZDHHC6, TTC9C, FRMD8, RACK1, ILF2, DVL2, ZNF175,
PWWP2B, KCTD15, H2AZ1, RPL10, MAP2K7, INTS15, SEH1L, KLHL21, C9orf72, NOP14, RPL18, RPL30, ERMP1, ABCB1, GRAMD4, ITSN1, GPAT4, POP4, SH2D3A, ZFP41, IDO1, RPS6KB1, CPT2, PPM1F, CALCRL,
ACTG1, ZIC3, GSTO1, PCOLCE, MLF2, SLC4A2, GPS2, TAC3, ACADM, CADPS2, GAPDH, ANXA4, CLPTM1L, TPT1, PIPOX, COX18, HIP1R, AMT, THAP5, NR2F6, PREB, SLC22A17, SRRM1, SLC38A6, FLOT2,
SLC25A27, MCUB, LENG8, SERP1, APMAP, HIPK1

Silenced gene: RRP7A
